Screen: Genes whose KO re-sensitizes TP53 KO cells to cisplatin in WA09, Mutation: TP53 (ETG:7157) KO|Cisplatin 200 nM
Species: Homo sapiens
Database: BioGRID ORCS
Description: Genetic interactions between TP53 and hit genes|Genes whose KO re-sensitizes TP53 KO cells to cisplatin
Cells: WA09 (Embryonic Stem Cell Line)
Setup: Drug Exposure, 14 Doublings, Mutation: TP53 (ETG:7157) KO|Cisplatin 200 nM
Phenotype: response to chemicals
Library: GECKO v2 (CRISPRn, knockout, Cas9)
Format: Pool, negative selection
Genes scored: 18915
Analysis: MaGeCK
Hit criterion: Score.2 (p-Value) < 0.01
Study: Liu C (2019), PMID 30862715

Hits (137):
- GLIS1 (GLIS family zinc finger 1): MaGeCK Score 2.68e-05
- CNTRL (centriolin): MaGeCK Score 2.99e-05
- EFNB2 (ephrin B2): MaGeCK Score 4.09e-05
- CCDC54 (coiled-coil domain containing 54): MaGeCK Score 6.05e-05
- RTL5 (retrotransposon Gag like 5): MaGeCK Score 8.03e-05
- PGLYRP4 (peptidoglycan recognition protein 4): MaGeCK Score 0.000124
- PSMC3 (proteasome 26S subunit, ATPase 3): MaGeCK Score 0.000134
- ZNF207 (zinc finger protein 207): MaGeCK Score 0.000168
- BICRAL (BICRA like chromatin remodeling complex associated protein): MaGeCK Score 0.000187
- SLC2A1 (solute carrier family 2 member 1): MaGeCK Score 0.000189
- NFXL1 (nuclear transcription factor, X-box binding like 1): MaGeCK Score 0.000241
- ZNF230 (zinc finger protein 230): MaGeCK Score 0.000282
- NABP1 (nucleic acid binding protein 1): MaGeCK Score 0.00029
- LIMS2 (LIM zinc finger domain containing 2): MaGeCK Score 0.000295
- BRD7 (bromodomain containing 7): MaGeCK Score 0.000328
- ERBB3 (erb-b2 receptor tyrosine kinase 3): MaGeCK Score 0.000334
- IKBKG (inhibitor of nuclear factor kappa B kinase regulatory subunit gamma): MaGeCK Score 0.000341
- ZMAT2 (zinc finger matrin-type 2): MaGeCK Score 0.000348
- CNIH3 (cornichon family AMPA receptor auxiliary protein 3): MaGeCK Score 0.000399
- SYT12 (synaptotagmin 12): MaGeCK Score 0.000402
- RPUSD4 (RNA pseudouridine synthase D4): MaGeCK Score 0.000455
- THRB (thyroid hormone receptor beta): MaGeCK Score 0.000509
- DAOA (D-amino acid oxidase activator): MaGeCK Score 0.000519
- CD8A (CD8 subunit alpha): MaGeCK Score 0.000562
- PRIMA1 (proline rich membrane anchor 1): MaGeCK Score 0.000591
- C11orf68 (chromosome 11 open reading frame 68): MaGeCK Score 0.000616
- SETD4 (SET domain containing 4): MaGeCK Score 0.000626
- NR3C2 (nuclear receptor subfamily 3 group C member 2): MaGeCK Score 0.000661
- ABHD16B (abhydrolase domain containing 16B): MaGeCK Score 0.000669
- PCID2 (PCI domain containing 2): MaGeCK Score 0.000703
- OR8G2P (olfactory receptor family 8 subfamily G member 2 pseudogene): MaGeCK Score 0.000723
- SMARCD3 (SWI/SNF related BAF chromatin remodeling complex subunit D3): MaGeCK Score 0.000776
- TRNT1 (tRNA nucleotidyl transferase 1): MaGeCK Score 0.00083
- RMP24 (ribonuclease MRP subunit p24): MaGeCK Score 0.000848
- EDC4 (enhancer of mRNA decapping 4): MaGeCK Score 0.00086
- PTCHD3 (patched domain containing 3 (gene/pseudogene)): MaGeCK Score 0.000883
- TRPT1 (tRNA phosphotransferase 1): MaGeCK Score 0.00089
- POFUT3 (protein O-fucosyltransferase 3): MaGeCK Score 0.000895
- CDK9 (cyclin dependent kinase 9): MaGeCK Score 0.000934
- SCLY (selenocysteine lyase): MaGeCK Score 0.000937
- WNT4 (Wnt family member 4): MaGeCK Score 0.00099
- UTF1 (undifferentiated embryonic cell transcription factor 1): MaGeCK Score 0.00102
- SYT5 (synaptotagmin 5): MaGeCK Score 0.00104
- ZNF268 (zinc finger protein 268): MaGeCK Score 0.00104
- ORC3 (origin recognition complex subunit 3): MaGeCK Score 0.00107
- MAGI3 (membrane associated guanylate kinase, WW and PDZ domain containing 3): MaGeCK Score 0.00108
- FCRL6 (Fc receptor like 6): MaGeCK Score 0.0011
- FAM24A (family with sequence similarity 24 member A): MaGeCK Score 0.0011
- CAPN7 (calpain 7): MaGeCK Score 0.00112
- LIN54 (lin-54 DREAM MuvB core complex component): MaGeCK Score 0.00115
- TEDC2 (tubulin epsilon and delta complex 2): MaGeCK Score 0.00118
- NDUFV3 (NADH:ubiquinone oxidoreductase subunit V3): MaGeCK Score 0.0012
- SYN2 (synapsin II): MaGeCK Score 0.0012
- GPER1 (G protein-coupled estrogen receptor 1): MaGeCK Score 0.00122
- CRYGC (crystallin gamma C): MaGeCK Score 0.00123
- ASTL (astacin like metalloendopeptidase): MaGeCK Score 0.00125
- USP4 (ubiquitin specific peptidase 4): MaGeCK Score 0.00126
- PVRIG (PVR related immunoglobulin domain containing): MaGeCK Score 0.00127
- COL14A1 (collagen type XIV alpha 1 chain): MaGeCK Score 0.00127
- ERI3 (ERI1 exoribonuclease family member 3): MaGeCK Score 0.00128
- KCNA5 (potassium voltage-gated channel subfamily A member 5): MaGeCK Score 0.0013
- POMP (proteasome maturation protein): MaGeCK Score 0.0013
- NKG7 (natural killer cell granule protein 7): MaGeCK Score 0.00131
- TMEM86A (transmembrane protein 86A): MaGeCK Score 0.00131
- TRIM3 (tripartite motif containing 3): MaGeCK Score 0.00135
- TAS2R60 (taste 2 receptor member 60): MaGeCK Score 0.00136
- STOML3 (stomatin like 3): MaGeCK Score 0.00142
- MAD2L2 (mitotic arrest deficient 2 like 2): MaGeCK Score 0.00143
- TXNL1 (thioredoxin like 1): MaGeCK Score 0.00145
- TMED1 (transmembrane p24 trafficking protein 1): MaGeCK Score 0.00145
- ARL14EPL (ARF like GTPase 14 effector protein like): MaGeCK Score 0.00147
- CCDC86 (coiled-coil domain containing 86): MaGeCK Score 0.00148
- GNAS (GNAS complex locus): MaGeCK Score 0.00149
- FAM47E-STBD1 (FAM47E-STBD1 readthrough): MaGeCK Score 0.00151
- HLA-V (major histocompatibility complex, class I, V (pseudogene)): MaGeCK Score 0.00153
- FAM174A (family with sequence similarity 174 member A): MaGeCK Score 0.00158
- LRRC15 (leucine rich repeat containing 15): MaGeCK Score 0.00162
- MB21D2 (Mab-21 domain containing 2): MaGeCK Score 0.00163
- ATP2C1 (ATPase secretory pathway Ca2+ transporting 1): MaGeCK Score 0.00166
- OTULIN (OTU deubiquitinase with linear linkage specificity): MaGeCK Score 0.00168
- KRT5 (keratin 5): MaGeCK Score 0.00168
- KDM1A (lysine demethylase 1A): MaGeCK Score 0.00169
- PUM2 (pumilio RNA binding family member 2): MaGeCK Score 0.00172
- ZNF79 (zinc finger protein 79): MaGeCK Score 0.00172
- AKR1A1 (aldo-keto reductase family 1 member A1): MaGeCK Score 0.00175
- GNPNAT1 (glucosamine-phosphate N-acetyltransferase 1): MaGeCK Score 0.00179
- LRRC27 (leucine rich repeat containing 27): MaGeCK Score 0.0018
- FUBP3 (far upstream element binding protein 3): MaGeCK Score 0.00182
- GATAD2B (GATA zinc finger domain containing 2B): MaGeCK Score 0.00184
- TBC1D21 (TBC1 domain family member 21): MaGeCK Score 0.00184
- OR2L5 (olfactory receptor family 2 subfamily L member 5): MaGeCK Score 0.00185
- CHRFAM7A (CHRNA7 (exons 5-10) and FAM7A (exons A-E) fusion): MaGeCK Score 0.00188
- TAMM41 (TAM41 mitochondrial translocator assembly and maintenance homolog): MaGeCK Score 0.00188
- TMEM116 (transmembrane protein 116): MaGeCK Score 0.0019
- TRAM1L1 (translocation associated membrane protein 1 like 1): MaGeCK Score 0.00195
- NTSR2 (neurotensin receptor 2): MaGeCK Score 0.00197
- WDR83 (WD repeat domain 83): MaGeCK Score 0.00201
- URB2 (URB2 ribosome biogenesis homolog): MaGeCK Score 0.00202
- TGIF2 (TGFB induced factor homeobox 2): MaGeCK Score 0.00203
- NFKBIA (NFKB inhibitor alpha): MaGeCK Score 0.00203
- ZCCHC18 (zinc finger CCHC-type containing 18): MaGeCK Score 0.00206
- BORCS5 (BLOC-1 related complex subunit 5): MaGeCK Score 0.00209
- NPIPA5 (nuclear pore complex interacting protein family member A5): MaGeCK Score 0.00216
- RAPSN (receptor associated protein of the synapse): MaGeCK Score 0.00217
- OGN (osteoglycin): MaGeCK Score 0.00217
- CADM4 (cell adhesion molecule 4): MaGeCK Score 0.00222
- PRY2 (PTPN13 like Y-linked 2): MaGeCK Score 0.00224
- NKAIN4 (sodium/potassium transporting ATPase interacting 4): MaGeCK Score 0.00224
- TMCO2 (transmembrane and coiled-coil domains 2): MaGeCK Score 0.00224
- OR51M1 (olfactory receptor family 51 subfamily M member 1): MaGeCK Score 0.00225
- RIMBP2 (RIMS binding protein 2): MaGeCK Score 0.00227
- SSX5 (SSX family member 5): MaGeCK Score 0.00227
- GATA2 (GATA binding protein 2): MaGeCK Score 0.00229
- PRR11 (proline rich 11): MaGeCK Score 0.00233
- SLFN5 (schlafen family member 5): MaGeCK Score 0.00238
- DYRK2 (dual specificity tyrosine phosphorylation regulated kinase 2): MaGeCK Score 0.00238
- KMT2D (lysine methyltransferase 2D): MaGeCK Score 0.00239
- DCAF10 (DDB1 and CUL4 associated factor 10): MaGeCK Score 0.00243
- GLRA1 (glycine receptor alpha 1): MaGeCK Score 0.00248
- SLC38A10 (solute carrier family 38 member 10): MaGeCK Score 0.00249
- BDKRB1 (bradykinin receptor B1): MaGeCK Score 0.00249
- TRIP12 (thyroid hormone receptor interactor 12): MaGeCK Score 0.00254
- POLR2C (RNA polymerase II subunit C): MaGeCK Score 0.00259
- HAGH (hydroxyacylglutathione hydrolase): MaGeCK Score 0.00262
- LGR6 (leucine rich repeat containing G protein-coupled receptor 6): MaGeCK Score 0.00265
- RCC1 (regulator of chromosome condensation 1): MaGeCK Score 0.00265
- SPATA31A1 (SPATA31 subfamily A member 1): MaGeCK Score 0.00266
- CSN3 (casein kappa): MaGeCK Score 0.00267
- TRIM42 (tripartite motif containing 42): MaGeCK Score 0.00268
- TAF1C (TATA-box binding protein associated factor, RNA polymerase I subunit C): MaGeCK Score 0.0027
- PCGF1 (polycomb group ring finger 1): MaGeCK Score 0.00271
- ATN1 (atrophin 1): MaGeCK Score 0.00274
- SLC25A34 (solute carrier family 25 member 34): MaGeCK Score 0.00275
- POGLUT1 (protein O-glucosyltransferase 1): MaGeCK Score 0.00276
- MPP1 (MAGUK p55 scaffold protein 1): MaGeCK Score 0.00277
- HMX1 (H6 family homeobox 1): MaGeCK Score 0.00278
- C4B (complement C4B (Chido/Rodgers blood group)): MaGeCK Score 0.00366
